Set: GSE202434,GSE202438 10 V 1 TALAZOPARIB HUMAN
Species: Homo sapiens
Database: Enrichr library RummaGEO DrugPerturbations 2025
Study: GSE202434, GSE202438
Set type: genes differentially expressed after treatment with a drug or compound
Resource: https://rummageo.com/

Up-regulated or higher (1607):
PARN, TXNL1, GTF2H2, C12orf56, EEIG1, ARRB1, RAB23, SECISBP2L, TXLNA, CTR9, SRP14, PPP3CA, CDK19, SLC12A7, MSRB3, ECHDC3, ECHDC1, PGAM5, HBEGF, ANXA7, FRMD5, CHRNA5, BLVRA, PLCH2, PCLAF,
NEXN, ZNF593, EIF3K, PITHD1, CACNA1B, TRMT11, TIMM21, GNL3, DIO3, PSMA4, SIN3A, RNF25, DLL3, CHPT1, TRNP1, MTERF3, NPAS2, WEE1, IL6R, CHDH, KCNK15, SCOC, GOLGA8A, SPOCK2, KIF4A,
TRPM7, MYCBP2, STARD3NL, UNG, PHLDA1, FSBP, PHTF2, ICOSLG, CYB5R5, SLC29A4, PGAP2, FBL, CEND1, VAMP3, ZMAT1, CEP78, BAG2, GALNT15, EPB41L5, FIGNL1, RIC8A, NXT2, UBAP1, PRPS1L1, EDN1,
HSD17B10, APEX2, MED18, SNX11, TOX3, LRRC28, DOCK1, TMEM51, GLYAT, A1BG, GJA3, TENT5C, CACNG4, LEPROT, FNIP2, WDR73, RPF1, TWNK, NME4, USP27X, GTF2H5, MAFK, AIRIM, MCTS1, STK26,
IFNGR2, ZNF215, SEPTIN6, BTBD9, ELOVL2, PIGX, F8, SATB2, ANAPC13, HENMT1, GNL3L, B3GNT7, TOR1B, MTCH2, CAND1, COL21A1, PON3, RIPK1, IDH2, FBXW11, PSMG3, CAPZB, GCNT2, NFATC1, NPTXR,
CENPI, TUBGCP5, TPBG, TM2D1, RPA3, S1PR3, BUB1B, F2RL2, EPDR1, DRD1, MMP16, CDC42SE2, ANPEP, APPL1, ZNF664, ASRGL1, FANCI, CHORDC1, NR2C1, PTPN3, KIRREL2, EPB41L4B, EVA1B, CYFIP1, PAFAH1B2,
SWAP70, TM2D3, EIF3A, RRP12, PSTK, CENPH, DGKD, NFKBIB, NABP1, MYBL1, VOPP1, CDCP1, ATP6V0E1, RTTN, STX8, LTV1, HOXB6, PF4V1, KIAA1586, ZNF780B, RAD9B, EML1, SPOCK1, RAB34, CHST12,
UBE2A, ARMCX5, GAB3, FLVCR2, ZNF117, HOXB5, TRIP13, SLC35F2, MYH10, TSPAN15, RBM24, MALL, TMEM38B, ETF1, BEGAIN, NASP, TULP4, ISCU, SLC66A3, ANKRD33B, NUP155, TMEM181, FBXO22, SLC37A4, CLPTM1L,
NGRN, KIF24, WASF3, KRR1, TOLLIP, LUZP1, C3orf52, SPDL1, FHL2, PDE10A, POLR2D, ZBTB5, ZFAND5, PANX1, ZXDB, CAPNS1, STOM, CHTOP, LUC7L, YIPF6, SNX9, ITPRIP, PLAC8, HSD17B14, GMNN,
STX12, C2orf76, BLOC1S6, CTDP1, CRABP2, CCN2, PDGFB, TBX2, RNF128, SQOR, ARPP19, RTKN2, DNAH5, CIAO2A, ODF2L, RRM2, FBXO17, PRKAR2A, SLC35F5, CALCOCO2, LAS1L, NAP1L4, FKBP1B, HEBP2, FOXL1,
NUDT11, ZBED5, FNBP1, WTIP, INTS3, SBNO1, IGF1R, UBE2B, TCEAL1, CLCN5, GTF3C6, PROCR, FOXA2, TRAF1, CARS1, PDCD5, HDAC1, DTWD1, SULT4A1, ARMC8, CSGALNACT1, TDG, ZNF267, ITPRIPL2, TGIF1,
ZNF397, PAK4, SPRED2, TFR2, SOBP, JADE3, ARRDC2, POPDC1, PCSK7, MAP3K20, NES, PLIN3, CDCA5, PSAT1, S100A6, PERP, ZNF281, CIMAP3, DDIAS, PLPP1, IL17RB, NKAIN2, LAMP2, PRG2, ADA,
HABP4, SLC29A1, RPS6KA1, HOXD3, NMRK1, PRDX5, RBM5, UPF3B, ZNF217, AKIRIN1, ELMOD2, NKRF, LRRC8B, MACF1, OTUB2, PKIG, CAMK2A, EMB, MRPL18, EEF1E1, PLAU, SLC25A43, BRD8, UBE2Z, ADAMTS15,
METAP2, ABHD17B, MDN1, MARCHF6, ZNF331, XIAP, PARP8, JAM3, PLEKHG2, TMEM255B, P3H2, TBCB, ZNF532, HMGA2, CUTC, TXNDC12, ILK, JMJD6, LGR4, HMGB3, EPHA7, KPNA6, PXDC1, SOCS2, WNT5B,
TARS3, LYNX1, SIRT2, SHTN1, MB, LRRC57, ACTR1A, MTM1, RTKN, NFATC2, TMEM14B, SGIP1, LTBP1, MTMR1, IQGAP1, CLTA, PHRF1, PTK7, RPL27A, COQ7, LPCAT1, CA8, METTL5, CHEK1, NOLC1,
ZBTB10, PLPP3, ZNF462, PIP4K2C, PDE8A, CZIB, NT5DC1, UBE3A, AFDN, CCDC92, STK32C, SLBP, ZNF558, PROS1, R3HCC1L, LEMD3, ARHGAP19, GRHL3, XTBD1, CAPN11, ARHGEF5, HOXC13, TRPC1, LRRC8C, ABCB7,
ASB1, ERLIN1, NDUFA1, REEP5, SNRNP40, TOMM6, EFNA1, SLC25A21, ARHGEF35, HIP1, PARP6, ADORA2B, PLXNA3, DTNB, PHAX, ONECUT3, ARHGAP17, RBBP4, VMA21, RPUSD4, FBXO27, ZFP69B, ZNF407, NSDHL, GNB4,
MRTO4, DDX43, PGGHG, CUL4B, WAPL, BHLHE41, UBE2D4, MTMR10, TCTN2, CSTF2, TXNDC17, ZNHIT6, PLCE1, JCAD, THY1, SDC4, PEBP1, ARL6IP6, MLLT11, OGT, MMP7, CEP85, RNF113A, BTBD1, RANBP9,
TNFRSF19, UBE2E1, WDR76, RAB39A, RWDD1, MINPP1, RAP1B, RPL36A, PLCXD1, ELFN1, GLCCI1, PTDSS2, TUBB2B, TICRR, F2RL1, CTSV, PIGK, TSG101, ANAPC16, BCL2A1, USP54, CADPS2, NARS1, EHD1, SPINT2,
ITGA2, DEPDC7, WWTR1, GNB5, PEAK1, RAB6B, IPO7, IGFBP2, STEEP1, MTG1, LIPG, NFX1, SLX4, POPDC3, PPP2R2C, E2F6, GLIPR1, SGPL1, ZNF85, ADM, SMAP2, ERGIC1, LY75-CD302, EID2, RBM3,
WBP1L, ZSCAN2, CAP1, PPTC7, USP48, USP24, NAV2, TNIP2, PIM2, HILPDA, RPLP2, TBC1D25, TMT1B, NCBP2, FBXO45, AHNAK, ATP9B, FBXO2, DNAJB1, SUPV3L1, GOLGA8B, FA2H, CRYBG1, TBC1D12, ZNF641,
VBP1, TTLL7, RFX5, ATG5, IFFO2, THSD7A, RNF34, ZNF146, RER1, CHST15, CTPS1, SIRAL1, ABHD2, ZBTB24, STRBP, ARHGAP11A, SERINC1, MRTFB, CEMIP2, DIABLO, PRR13, FSD1, RAB11FIP2, CORO6, BNIP3,
KLHL18, CYP26C1, CDH2, CCL2, UNC13B, PPP2R5A, HDAC6, ANKLE2, MAGEH1, NFKBIE, FBXO44, ZNF697, COQ5, CTBS, RNF4, HIVEP2, SOD2, MOCS2, FUNDC2, TPST1, MAGT1, SOCS6, WDR45B, PADI2, PYCARD,
GJB2, ZNF100, SPATA6, AFAP1L2, ITGB5, DZIP3, GNB1, CD59, RNF11, ATG10, SLC4A7, DKK3, TRIM21, FBXO10, IL13RA1, C1orf52, RIPOR3, CCT6A, LONRF2, HECW2, TMEM26, STARD9, ACAA2, CD83, DPH2,
GDE1, SDHB, UACA, VAMP7, ZBTB9, RET, CBX1, ADNP2, UBXN11, TBX3, LHFPL2, DDX6, ENPP1, DNAJC16, CTSB, NXN, ULK3, TWIST2, GALP, MITF, TPM2, SGK1, IGFBP7, SNF8, LRRC37A3,
PSENEN, PGK1, CACHD1, ERCC6L, JAZF1, ZSWIM6, WDR44, RUMY1, TRIM65, COMMD1, CDCA8, SLC38A1, ZNF527, MAPRE3, TAF10, C10orf90, PTPRH, EXOSC10, MRPL20, ASCC1, SH3PXD2B, CD24, CLSTN1, CRK, SPIN3,
DNAJC9, RBPMS2, MRM2, C1orf122, WWC3, UXT, RHOG, BIRC2, VPS37B, INTS6L, ANAPC7, CASP7, MYO6, NPR2, POFUT1, HNRNPF, C6orf89, CA4, TMLHE, PYDC1, YBX2, SLC37A3, LRRC56, SLFN13, NPM3,
ITGB3BP, ZNF436, SLC25A33, GNE, NUAK2, TMPRSS2, RRP8, MCM8, SPATA31F1, RIMKLA, CSF1, USP12, NOP56, CEP63, MAML3, TSLIG1, MTFR1L, ELL2, COA4, PCGF6, TRIP4, CADM1, PRAME, PLEKHA1, LAGE3,
CRY1, ARHGEF6, GRK3, DCBLD1, ST20-MTHFS, NINL, DCLK2, TCP11L1, CCDC137, QPCT, ZNF106, CITED4, MICAL2, ADGRG6, KCNQ5, HOXB9, DGAT2, ATXN1, VWA5A, RPL39, CARHSP1, CORIN, SSH1, MED13L, TSPYL1,
ATP5MK, POLR1E, TIAM2, CHST3, MAGED4, EI24, IGF2BP1, C6orf120, CASP3, PPIA, NIPSNAP2, VPS26C, HNRNPH2, ZNF569, SEC31B, B4GALNT4, TBC1D2B, HERC4, HINT2, AP4M1, SMARCA1, MRPL17, TM4SF1, UBASH3B, EDC3,
CCT2, SNX10, TK2, FRMD6, ZNF195, CSNK2A2, NFKBIA, RYR1, KLHL4, ITGAV, MPPE1, TCF7, C7orf57, EPN2, SHC1, TPD52, SLC45A1, CYB5R4, LYST, DCAF12, SMAP1, VWDE, NIPA1, MRPL37, PGAM4,
KIF1A, POMT2, IRAK2, SARS2, PIAS2, ARID5B, ITGA5, PYGB, HSPA12A, PRDM5, DTD1, HSF2, DUSP12, KCTD7, NR0B2, RNF207, JUN, TRIM59, B3GNT5, KMO, DEAF1, LONRF3, UBE2E2, PHF14, EIF3I,
OSMR, ANTXR1, MORF4L1, CDK5RAP3, TSR2, BTAF1, HAPLN3, CORO1C, HDDC2, CCDC15, DPY19L1, RRAD, DDX56, DFFA, HMGCR, HOXC10, CEP83, ACSS1, KNTC1, MYEF2, RP9, ABLIM1, RBP7, PON2, PTRHD1,
GALNT1, MORF4L2, HYPK, PDE5A, CPM, ZNF780A, ADGRL2, ZDHHC9, FAM169A, EML4, TMEM254, MED29, CD99L2, FUOM, NKAP, AKIP1, PIN4, CLVS2, CYP2R1, INHBB, ELOA, CCT5, PTAR1, RBFA, EXOSC1,
DCAF8, TMEM131L, SERAC1, GNA12, CERS2, ANXA4, UPP1, BUD23, SMPD2, RAP2C, LXN, DBNDD1, RNF214, PPIC, FKBP1A, TNFRSF11A, EFHD1, SLC39A6, UTP14A, GNL2, TUBB6, APLP1, XPNPEP1, TIMM50, NUP37,
IDE, NDUFB11, DKK1, CENPV, PTGER4, SMIM14, SSX2IP, TAF9, NUP98, DNAJB2, WSB2, SS18, PRKACB, GLRX3, YWHAQ, GRIN2A, TSPAN18, NDUFB4, ASXL1, CHSY1, KLHL14, VPS29, UGDH, OCRL, DNA2,
TSPAN5, UPK1A, PLEKHH2, PCBD1, PPCS, ARFIP2, CHFR, SHISAL1, GSN, ZNF239, AMN1, HUS1, KATNIP, INO80C, ALG13, MSI2, RNF182, PIAS1, PHF23, FAM120B, CHMP2A, FBXO30, PSMB7, HOXB4, LRFN5,
NDST2, HSPA8, MICAL1, COL11A1, ZNF875, ITPR1, PLP1, ARHGEF12, SLC2A8, ZUP1, DHX32, CACNA1G, HPS1, ZNF585B, NDUFA12, EEPD1, MTA3, CCDC107, LRP11, ZBTB40, RCC1L, ANKRD44, BMPR1A, BIRC3, ABHD12,
KPNB1, ST6GALNAC2, CCNL2, CCP110, MFSD11, SFMBT1, TJP2, STAC, EGFLAM, SLC2A12, ACOX3, POMGNT1, ITPKA, NUP107, DNAJC11, POTEF, NDUFS5, TMEM267, GATA4, ARHGAP4, BUD13, DMAP1, VCL, ATP13A3, MESP2,
CD68, FAM199X, APOOL, TANC2, RIBC2, STK39, CCDC150, HMG20A, GNPTAB, ATG16L2, WNT7B, TSPYL5, HDAC2, CHRNA4, TUBA1A, CTAGE8, SORL1, NBDY, NMRAL1, TIPE3, OIP5, ASB7, ZNF66, RHPN2, SRPRA,
ARL4C, S100PBP, HAS3, CHD6, SPRING1, DCP1A, CFAP418, NR6A1, HOXC6, HEXA, SMIM3, KLF11, SART3, GTF2A2, ZNF518B, PPP3R1, SRSF2, ATP7A, MOSPD1, DIP2B, HUWE1, DRC10, ZNF546, ZNF84, ZDHHC23,
HOXB3, CST1, FANK1, UVSSA, YKT6, SNX24, TMEM248, LDHB, CRACR2B, DEPP1, COIL, KRT15, MARCHF5, IGSF3, TRIB1, DENND5A, SRSF7, DCLRE1A, PRKAA2, HMGCL, TRIM7, USP3, ELF4, BBIP1, ETS2,
DPY19L2, CLMN, WASF1, SCUBE3, TMEM41B, SPPL2A, AKT2, PABIR2, CHRNA10, GSTO1, SERPINE1, SLC66A2, ROBO1, GOLGA6L9, TSLIG3B, TTC28, NEMP1, ZNF670, APOC1, RPRD1A, QPRT, FAM50A, TBC1D8, GABRB1, TPGS2,
MEX3A, POLR2I, PPP2R2D, SFTPA2, IL11RA, TMEM156, WDR27, TCP1, TMEM18, LRRC20, UGCG, PPIH, STAT5B, SDK1, FHIP1B, ZNF605, LARP6, GDI1, EOLA2, SLF1, POFUT2, ZNF644, PAPLN, AKAP12, RGS10,
RAB3IP, DDX55, NAT8, MLF1, TFAP2C, NCAPD3, CENPX, DENND4A, SYNM, KATNA1, HAP1, MCOLN2, HNRNPL, C1orf216, ZCCHC9, MICB, HYLS1, COX7B, PDLIM1, POLR2J, CCDC74B, TRO, PLP2, BCO2, EGFR,
HSPA4, CDC40, KIF3C, PBX3, RORA, EPHA5, SIRT3, BCHE, TMEM9B, TIMM8A, HELLS, APOE, NT5DC3, FOXL2NB, CAPN12, BSDC1, MMS22L, LIMA1, ZPR1, KCTD11, DCAF13, MARCKSL1, RPF2, PSMB1, VPS26B,
TP53BP1, TUFT1, CYB5A, ARNT2, TUBD1, MYPN, NFKB2, STK4, B4GALT6, CD164, CTIF, NONO, RFLNB, STX1B, PIGV, LCA5, LIFR, TGFB3, NOC3L, NPTN, MICU1, ZNF26, STIP1, GALNT11, STAU2,
EDRF1, UBE2D2, MOB2, METRN, TMEM222, TBK1, ARMC9, CPEB1, ICAM1, SBF2, STAT3, STAT5A, TNFAIP2, RAB26, UTP15, HOXB8, JAK1, TPM1, SYTL2, PRTG, TYMS, RNF146, NBPF1, CES1, PSMD13,
TMED3, MRPS34, EIF4G3, FAABTP, DUSP22, VPS18, SHH, QTGAL, UBL4A, BCL10, DPY30, BAHD1, EIF2B1, BRD9, SLC60A2, SVIL, GPATCH1, ZNF570, RPP40, CNOT9, BICDL1, RASL11A, CDKN2AIP, ZNF829, STAMBPL1,
SNX12, SNAP91, ZBTB44, EIF3B, TP53RK, NRP1, BPGM, BET1L, NETO2, CPEB4, HAS2, CNDP2, RAN, NOCT, ZNF365, TMEM234, CD44, WDCP, VPS13A, VWA1, EPB41L2, ZNF236, EXO5, COX17, ERV3-1,
PPIP5K1, STXBP5, SEC14L1, OSTM1, ABR, GJD3, CACNG8, STXBP1, QRSL1, KCNMA1, ATG4A, CYP26B1, DECR2, VAX1, SORCS2, ZNF738, GSTM2, THEM4, STOX2, HRAS, HOXC9, CPQ, ZFAND6, KPNA1, PGBD4,
SOX4, EIF3J, KMT2A, PTGR3, GATD1, FAM53C, SPAG9, COX7A2, SLC41A2, TAF12, MAPK6, TMX3, PCDHB11, PGF, ARHGAP29, ACTR8, VHL, ZBTB33, PGM2L1, VIM, SPSB1, NPBWR1, FAM219A, NSFL1C, PPIE,
NRG2, TNNT1, RASD2, MCTP1, ARHGEF3, ALPG, GRIN3B, MRPS16, TFPI2, ZCCHC10, MYT1, BAIAP2L1, LIMS1, TRAPPC8, CLDN10, ELP5, COX6A1, HS2ST1, GATA5, TNFRSF1B, KIAA0319L, RRM1, ZFP36, DYRK1B, ZWINT,
CX3CL1, ARL3, DHFR, BAG3, KCNQ2, BMP6, THSD4, SLC35B3, DHCR24, ZNF254, EIF4G2, LTBP3, GNG5, CYP1B1, UBE2N, SH3BP4, SERF2, NFASC, SNX14, CYSTM1, LSG1, LZIC, CCDC32, TMEM65, RAB31,
ZMPSTE24, NDUFB8, PARK7, MICOS10-NBL1, ECH1, SEMA4B, ARIH1, RNF111, CCNJ, CHRFAM7A, STK11IP, HYKK, BUB3, RGS17, CHST7, PRKCA, FAAP24, CERS4, BMP5, STT3B, ERC1, RUMY2, IDH3B, PITPNC1, IMPA1,
ULK2, CYB5B, BRCA1, TOMM7, CCNJL, SMAD3, TBC1D15, SLPI, TNNI3, DUT, C1QL1, C5orf15, WNT10B, SHLD2, ARSI, DDAH1, COL5A2, TP53TG3F, ZNF121, LMCD1, MYH15, PSMC4, TIMM10B, CHCHD1, EVL,
PHF21B, COXFA4L3, TLE3, ECE1, ZDHHC4, NCAM2, NIT2, ENO1, SRC, ADPGK, KIF23, ECD, ZFYVE19, MIER3, PGRMC1, PAF1, NTAN1, MALSU1, NAT9, MELK, UBE2G1, PARD6B, POLA2, ARSJ, SLC25A14,
ANKRD13A, RELB, FAM43A, CHST14, PKDCC, ATP5F1A, TRMT2B, GPRIN2, TRIO, SAMD8, ERRFI1, NEK10, ZNF83, TPCN1, MFN2, PEDS1, RNF38, MAP3K10, KLHL27, KIF3B, KNOP1, ZNF565, RBMX2, HIF1AN, MAT2A,
SLC25A5, IL27RA, TMEM132A, MRPL23, ARMCX1, DIRAS1, SFXN4, AGBL2, MXRA7, C1GALT1C1, TMEM44, RAB36, EML6, FAM241B, PSMD10, EFR3B, PRIM1, ATP8B2, PARP16, LANCL2, VDAC1, IL31RA, ZNF229, TRPA1, F2R,
GSTT1, TOMM5, RABGEF1, TXNL4A, DHX34, PRRT2, ST6GALNAC6, GPR137B, TMEM106B, RNF141, ATP5MG, AAGAB, FAM219B, COA7, UBAP2, TUBB3, TACC2, ATP6V1G1, ZKSCAN5, ITGB3, CIB2, HDAC8, DTNBP1, WT1, ZC3HAV1L,
SKA1, NOP10, ENAH, CTTN, PPP3CB, MFGE8, TBX18, HAUS1, TRPV2, MCUR1, PIP4P2, THOC2, OSTF1, TRIM6-TRIM34, ERMARD, EXOSC2, YWHAG, OAZ2, CBL, VPS4B, EID2B, TRIM66, BASP1, TAFAZZIN, TBP,
PPCDC, COL26A1, CISD1, KIF20B, PDZD11, SLC9A7, GPRASP1, HMOX1, ATPSCKMT, B4GALNT1, ZNF24, NUDC, AKAP13, RGS20, PSMD8, WTAP, TSHZ3, RAB11A, SUMO2, SC5D, PRSS23, SUPT5H, RFX7, TRNAU1AP, ZNF711,
CMC4, BMERB1, L1CAM, MYO5A, STK40, CGAS, COL5A1, SGO2, ZNF486, ZCCHC7, CCNE1, RERE, PDCD11, PDCD2, MTO1, AIFM1, ABTB2, C15orf40, KDR, CLSPN, GRK5, KLHL5, PXDN, MSANTD3, STK32B,
NT5C3B, ACHE, PBLD, EXOC2, SLC35A2, MCMDC2, DSTN, MYO1E, TBC1D20, RIPK4, C10orf88, CREB3L4, LYRM2, SMAD2, CLU, TSPAN13, SAR1A, MAPDA, FADS2, ZNF256, MATCAP2, SYCP2, SNX3, RPL17-C18orf32, GNG10,
CDK7, DCTPP1, SLC26A2, LDB2, BEND6, TCEAL4, SAMD4B

Down-regulated or lower (1737):
A2M AAR2 AARS1 AASS AATF ABCB6 ABCD4 ABHD13 ABHD16A ABHD4 ABL2 ABRACL ACACA ACE ACO2 ACOT7 ACOT8 ACSF2 ACSF3 ACSL5 ACSS2 ACTR1B ADAM15 ADAM19 ADAM8
ADAM9 ADAMTS1 ADCY7 ADGRA2 ADGRF1 ADH1C ADI1 ADIPOR1 ADIRF ADM2 ADNP ADRB2 AEBP2 AGPAT3 AHCY AHSA1 AIDA AIF1L AJUBA AK3 AK4 AKAP17A AKR1B1 AKR1B10 AKR1C2
AKR1C3 AKT3 ALCAM ALDH16A1 ALDH1A3 ALDH1L2 ALDH2 ALDH3A1 ALDH3A2 ALDH3B1 ALDH5A1 ALDH6A1 ALDH9A1 ALDOC ALG1 ALG11 ALG5 ALOX5 ALPP ALS2CL AMIGO2 ANKRD1 ANKRD10 ANKRD50 ANKRD54
ANKS6 ANO1 ANXA3 ANXA6 ANXA8L1 AP1B1 AP1G2 AP1M2 AP1S2 AP2A1 AP2M1 AP2S1 AP3M2 AP4S1 APBA2 APEX1 APOBEC3C APOBEC3F APOBEC3G APOL1 APOL3 APP ARAP3 AREG ARF1
ARFGAP2 ARFGEF2 ARFGEF3 ARGLU1 ARHGAP18 ARHGAP21 ARHGAP30 ARHGDIB ARHGEF37 ARHGEF4 ARHGEF40 ARHGEF7 ARID4A ARL10 ARL2BP ARPC2 ARRDC4 ARSD ASAH1 ASCC2 ASIC1 ASPM ASS1 ATF4 ATF6B
ATF7IP ATG13 ATG16L1 ATG2B ATG4D ATL1 ATOH8 ATP1A4 ATP5IF1 ATP5MJ ATP6V0E2 ATP6V1B1 ATP6V1B2 ATXN10 AURKA AVPI1 B3GALNT1 B3GNT3 B4GALT3 B4GALT5 BABAM1 BACE1 BACE2 BAMBI BBLN
BCAM BCAR3 BCAT1 BCAT2 BCL2 BCL2L1 BCR BDH1 BDH2 BDNF BEND7 BEST1 BET1 BEX3 BIK BIN3 BIVM BLCAP BLOC1S4 BLTP2 BLVRB BMP4 BMPER BMX BNC2
BORA BPI BRF2 BROX BSG BST2 BTBD6 BTN3A1 BTN3A2 BTN3A3 C11orf21 C12orf57 C14orf132 C1orf115 C1orf56 C1RL C1S C22orf39 C2CD5 C6orf141 C6orf15 C6orf47 CA2 CACNA2D4 CACNB1
CADM4 CADPS CALB2 CALD1 CALHM2 CALM1 CALR CAMK2N1 CAPN2 CARD16 CARD6 CARM1 CARMIL1 CARMIL2 CARS2 CASK CASP1 CASP10 CAV1 CAVIN2 CAVIN3 CBR1 CBY1 CC2D2A CCAR2
CCDC102B CCDC112 CCDC136 CCDC149 CCDC51 CCDC6 CCDC69 CCDC71L CCDC80 CCDC85C CCDC88C CCDC9B CCNB1IP1 CCNG1 CCNY CCPG1 CCR1 CCRL2 CD177 CD274 CD55 CD74 CD99 CDA CDC42BPA
CDC42EP3 CDC42EP4 CDC50B CDCA2 CDCA3 CDH11 CDH5 CDK14 CDK2AP2 CDK5RAP1 CDKN1B CDKN3 CDYL2 CEACAM1 CEBPB CEBPD CEMIP CEP128 CEP95 CERK CFAP20 CFAP73 CFB CFH CGREF1
CHCHD10 CHD4 CHD6 CHKA CHMP4B CHMP7 CHPF CHST6 CHSY3 CIITA CINP CIRBP CIZ1 CKAP4 CLCF1 CLCN4 CLDN1 CLDN11 CLEC1B CLIC1 CLIC5 CLIP4 CLMP CLSTN3 CMPK2
CMTM7 CNIH1 CNN3 CNOT6 CNOT7 COBLL1 COCH COG3 COG6 COG8 COL12A1 COL13A1 COL17A1 COL4A1 COL4A5 COL6A1 COL6A2 COL6A3 COMMD7 COPA COPG1 COPS7A COPZ2 CORO1A COTL1
COX4I1 CPE CPNE1 CPOX CPPED1 CPVL CREB3L2 CREG1 CRELD2 CRISPLD2 CRTAP CRYBA2 CS CSNK2B CST3 CSTA CSTB CTCF CTDSPL CTNNBL1 CTPS2 CTSC CTSL CTSZ CUL4A
CWC25 CXorf38 CXorf49B CYB561 CYB5R3 CYBRD1 CYP1A1 CYP27C1 CYP4B1 CYP4X1 CYTH2 DAAM1 DAAM2 DACT1 DAPP1 DARS2 DBT DCAF11 DCAF5 DCBLD2 DCLK1 DDAH2 DDHD2 DDIT4 DDIT4L
DDX17 DDX24 DDX27 DDX39B DDX49 DDX52 DDX60 DDX60L DEDD2 DEF6 DEFB103A DENND1B DERA DES DGKA DGLUCY DHRS1 DHRS11 DHRS2 DHRS3 DHRS4 DHRS4L2 DHRS7 DHRS9 DHTKD1
DHX16 DHX58 DIDO1 DISC1 DISP2 DLC1 DLG1 DLST DMD DMKN DMTN DNAJA2 DNAJA3 DNAJA4 DNAJC1 DNAJC3 DNER DNM2 DOCK11 DOCK5 DOCK9 DONSON DPF3 DPYD DPYSL2
DPYSL3 DSE DSPP DTX2 DTX3L DTX4 DUSP10 DUSP4 DUSP6 DYRK2 ECM2 ECSCR EDIL3 EEF1G EEF2 EEF2K EEIG2 EFNB1 EFNB2 EGLN3 EHD3 EHF EHMT2 EIF2AK2 EIF2AK4
EIF2B2 EIF2D EIF3C EIF3D EIF3G EIF3L EIF4B EIF4E3 EIF4EBP1 EIF4H ELAPOR2 ELF3 ELOF1 ELOVL6 ELP3 EMC10 EMP1 EN2 ENO2 ENPP4 ENTPD4 EPAS1 EPB41L1 EPCAM EPHA3
EPHA4 EPHX1 EPHX2 ERBB3 ERCC2 ERCC3 ERCC5 EREG ERG28 ERGIC3 ERH ERI1 ERICH1 ERLIN2 ERN1 ERP27 ERP29 ESM1 ESR2 ESRP1 ESRP2 ETHE1 ETV4 ETV5 EVI2A
EVI2B EXD2 EXOC3L2 EXOSC6 EXT1 EXT2 EXTL3 EZR F3 F5 FABP3 FABP5 FAHD2A FAM107B FAM120A FAM167A FAM241A FAM86B1 FAM89A FARP1 FBH1 FBLIM1 FBN1 FBP1 FBXL20
FBXL3 FBXO25 FBXO33 FBXO39 FBXO41 FBXO7 FCGRT FCHSD2 FDFT1 FDPS FDXR FERMT1 FERMT2 FGF19 FGF21 FGFBP1 FGR FKBP11 FKBP3 FKBP4 FLII FLOT1 FLRT2 FMN1 FMOD
FN3K FNBP4 FNTA FOCAD FOLR2 FOXC1 FOXF1 FOXM1 FOXN3 FOXO1 FOXP1 FRAS1 FRMD4A FSTL1 FSTL3 FTH1 FTL FUCA2 FUT1 FUT8 FXYD3 FXYD5 FYN FZD1 FZD2
FZD4 FZD5 FZR1 G0S2 GAB2 GABARAPL2 GALNT10 GALNT12 GALNT14 GALNT3 GALNT5 GAPDH GART GATA6 GBP1 GBP2 GBP4 GBP5 GCAT GCHFR GDA GDAP1 GEMIN7 GFOD1 GFPT1
GFPT2 GID8 GINS2 GIT1 GLB1 GLG1 GLMP GLRB GLRX5 GLS2 GLUL GMPR2 GNAS GNG2 GNG4 GNPDA1 GNPNAT1 GOLGA7 GOLGA8B GORASP2 GOT2 GPAT4 GPD2 GPNMB GPR108
GPR161 GPR68 GPR87 GPRC5B GPSM3 GPT2 GPX3 GPX8 GRAMD1B GRAMD2B GRHL2 GRTP1 GSDME GSK3B GSR GSTP1 GTF2E2 GTF2H4 GTF2IRD1 GTPBP1 GUK1 GUSB GYG2 GYS1 H1-0
H1-10 H2AC25 H2AC6 H2AJ H2BC5 H3-3B HACD4 HACL2 HCAR1 HCFC1R1 HDAC11 HDGF HDGFL2 HDHD5 HDLBP HEBP1 HECTD1 HELZ HERC3 HERPUD1 HEXIM1 HGSNAT HIF1A HLA-A HLA-B
HLA-C HLA-DMA HLA-DRB1 HLA-DRB3 HLA-E HLA-F HMG20B HMGCS2 HMGN2 HNRNPUL1 HNRNPUL2 HOMEZ HOOK2 HOOK3 HRNR HS3ST1 HS6ST1 HSD11B1 HSD17B11 HSPA1A HSPA1B HTR1D ICA1 ICAM2 ICAM3
ID1 ID2 ID3 IDH1 IDS IER5 IER5L IFI6 IFIT1 IFITM1 IFITM3 IFT46 IFT70A IGFBP1 IGFBP3 IGFBP4 IGFBP6 IGSF9B IKBKB IKBKE IL18 IL1RAPL2 IL1RN IL20RA IL20RB
IL24 ILRUN IMPA2 IMPDH2 ING1 INPP1 INPP4B INSR INSYN2B INTS10 INTS9 IPO5 IQCN IRAK3 IRF9 ISG15 ISLR ITGA1 ITGA10 ITGA6 ITGB2 ITGB6 ITGBL1 ITM2B ITPK1
ITSN1 IVL JDP2 JKAMP JOSD1 KANTR KAT6A KCNE3 KCNG1 KCNH3 KCNJ2 KCNK1 KCNMB4 KCNN4 KCTD9 KDELR1 KDELR3 KDM5A KHK KHNYN KIAA0040 KIAA0586 KIAA0930 KIAA1217 KIAA1614
KIF13B KIF20A KIF6 KIFAP3 KISS1 KITLG KLC1 KLC3 KLF12 KLF2 KLF3 KLF5 KLK10 KLK11 KLK6 KPNA2 KPNA3 KRABD1 KRT17 KRT5 KRT6A KRT7 KRT78 KRT80 KRT81
KYNU L3MBTL3 LAMA4 LAMC1 LAMC2 LAMP1 LAPTM5 LARP4B LASP1 LBR LCK LCN2 LEPROTL1 LETM2 LGALS12 LGALS3BP LGALS9 LGALS9C LGMN LGR6 LIMCH1 LIMD2 LMO2 LMO4 LMO7
LNX1 LONP2 LOX LOXL1 LPAR1 LPCAT3 LRATD2 LRIG1 LRP10 LRP6 LRR1 LRRC37B LRRC41 LRRC59 LRRC61 LRRC8A LRRN1 LSM1 LSM2 LSP1 LTBR LUM LY6E LY6K LYPD1
LYPD2 LYPD3 LYPD6 LYZ MACC1 MACROH2A2 MAF1 MAK16 MAL2 MAML2 MAN2B1 MANF MANSC1 MAP3K3 MAP4K4 MAPK1 MAPK12 MAPK13 MAPK14 MAPK8IP1 MAPKAPK2 MAPKAPK3 MARCHF4 MARCHF9 MARCKS
MARK3 MARVELD3 MATN3 MAX MBD4 MBIP MBOAT2 MBTPS2 MCC MCFD2 MCPH1 MDFIC MDK MDP1 MEAK7 MED30 MED6 MEST METRNL METTL17 METTL3 MGAT4A MGLL MGST1 MGST2
MID1IP1 MILR1 MIMS2 MISP MKX MLF2 MLPH MMAB MMP1 MMP11 MMP14 MMP2 MMP28 MOAP1 MOCS1 MOGAT2 MOGAT3 MOK MORC2 MOSPD2 MPP3 MPRIP MPST MPZL1 MPZL2
MRPL13 MRPL4 MRPL52 MRPS14 MRPS18B MRPS6 MRS2 MSLN MT1E MT1X MTAP MTARC2 MTBP MTMR4 MTMR9 MTURN MXRA5 MYCBP2 MYEOV MYL6 MYO7B MYOF MYORG MYPOP MZT1
MZT2A N4BP2L2 NAPRT NAPSA NAXD NBEA NCAPD2 NCAPH2 NCF2 NCOA6 NCOA7 NDFIP2 NDRG1 NDUFC2 NDUFC2-KCTD14 NECTIN3 NEDD4L NEK7 NELFE NFATC3 NFIB NFS1 NGDN NHERF1 NHS
NIBAN1 NIPAL1 NIPAL3 NIPSNAP1 NKIRAS2 NLE1 NMNAT2 NMT2 NNMT NOB1 NOL4L NOP53 NPC2 NPM2 NQO1 NR1H3 NR2F2 NRCAM NRDE2 NRM NRP2 NSD3 NTF3 NUBPL NUCB1
NUCKS1 NUDT15 NUP62 NUP93 NUTF2 NXF1 OAF OAS1 OBSL1 OGFOD1 OSBPL2 OSBPL3 OSBPL6 OSGEP OSTC OXA1L P2RY2 P3H3 P4HB PACSIN2 PACSIN3 PADI1 PALLD PALM PALM2AKAP2
PAPSS2 PAQR5 PAQR8 PARD3B PARP14 PARP4 PARP9 PARVA PATZ1 PAX6 PBX1 PBX2 PCCA PCDH1 PCED1B PCID2 PCK2 PCLO PCM1 PCNX1 PCNX2 PDE4D PDE4DIP PDE9A PDGFA
PDGFC PDHA1 PDLIM2 PDLIM5 PDLIM7 PDPK1 PDPR PDXK PEA15 PEDS1 PEG10 PFKFB3 PFKM PGPEP1 PHB2 PHETA2 PHGDH PHLDA3 PHLDB2 PHLDB3 PHLPP1 PIGT PIH1D1 PIK3AP1 PIK3CG
PINX1 PIP4K2B PIP4P1 PITPNM3 PITRM1 PIWIL1 PKM PKN1 PKP2 PLAAT3 PLAAT4 PLAT PLAUR PLBD1 PLCD1 PLCD3 PLCG2 PLCXD2 PLEK2 PLEKHA2 PLEKHA5 PLEKHA6 PLEKHA7 PLEKHG5 PLEKHO1
PLK1 PLK2 PLLP PLPBP PLPP5 PLPP6 PLSCR1 PLXNA2 PMP22 PNKD PNMA1 PODXL POGLUT2 POLA1 POLDIP3 POLG2 POLR3D POMK PORCN PPM1D PPM1F PPM1K PPP1R12B PPP1R14B PPP1R15A
PPP1R9A PPP2CB PPP2R1A PPP2R2A PPP2R5C PPP5C PPT2 PPY PRDX2 PRDX4 PRDX5 PRICKLE1 PRKAR1A PRKCE PRKCH PRKD2 PRMT1 PRMT5 PRNP PRODH PROSER1 PROSER2 PRPF38B PRPF6 PRPS2
PRR11 PRR15 PRR3 PRR5L PRSS12 PRSS8 PRTFDC1 PRXL2B PSCA PSD4 PSEN2 PSMA3 PSMA7 PSMB3 PSMB5 PSMB8 PSMB9 PSME1 PSME2 PSME3IP1 PSORS1C1 PTCHD4 PTGES PTGFRN PTK2B
PTK6 PTMS PTPN13 PTPRA PTPRE PTPRG PTPRJ PTPRN2 PTPRU PTTG1IP PTX3 PXYLP1 QARS1 QSOX1 R3HCC1 RAB20 RAB25 RAB29 RAB3D RAB3IL1 RAB5IF RABAC1 RAC2 RAD51C RAI1
RAI14 RALB RALGAPB RALY RANBP6 RANGRF RAP2B RAPGEF3 RASGRF1 RASSF1 RB1 RBBP7 RBBP8NL RBFOX2 RBM17 RBM23 RBM47 RBMS2 RBP1 RBP4 RBPMS RCBTB1 RCN1 RCOR1 RDH10
REEP4 REPIN1 RFLNA RFXAP RGS2 RGS3 RGS4 RGS7 RHNO1 RHOA RHOBTB1 RHOBTB2 RHOBTB3 RIC1 RIMKLB RIN2 RIPK3 RIPOR2 RNASE7 RNASET2 RND3 RNF144A RNF166 RNF31 RNF5
RORA RPL13A RPL15 RPL18 RPL18A RPL19 RPL23 RPL3 RPL31 RPL35 RPL36 RPL37A RPL41 RPL5 RPL7A RPL8 RPN2 RPS11 RPS19 RPS2 RPS21 RPS29 RPS3 RPS5 RPS6
RPS6KA2 RPS6KA5 RPS7 RPSA RRAGA RRP7A RSU1 RTCB RTF2 RTL6 RWDD2B S100A4 S100P SAA2-SAA4 SACK1D SAE1 SAMD9 SAMD9L SAMHD1 SAMM50 SAPCD2 SARAF SARS1 SCAND1 SCG2
SCGB3A1 SCML1 SCN1B SCNN1A SDCBP2 SDCCAG8 SDF2L1 SEC13 SEC14L2 SEC14L3 SEC23A SEC24D SEC31A SEC61A2 SEC61B SECTM1 SEL1L SEL1L3 SELENOP SELL SEMA4A SEMA5A SEPHS1 SEPHS2 SERINC3
SERP1 SERPINA1 SERPINA5 SERPINB5 SERPINB7 SERPINB8 SERPINB9 SERPINE2 SERPINH1 SERTAD2 SESTD1 SETD2 SETD3 SF3B3 SH2D4A SH3KBP1 SH3RF3 SH3TC2 SHANK2 SHC3 SHFL SHISA2 SHMT2 SIM2 SKA2
SKIC2 SLC10A7 SLC12A3 SLC17A9 SLC1A1 SLC1A4 SLC1A5 SLC20A1 SLC20A2 SLC22A15 SLC22A5 SLC23A1 SLC25A23 SLC25A37 SLC25A6 SLC27A5 SLC2A1 SLC2A10 SLC31A1 SLC33A1 SLC35C1 SLC35G2 SLC37A1 SLC37A2 SLC38A1
SLC38A3 SLC39A14 SLC39A8 SLC3A2 SLC43A1 SLC43A3 SLC44A1 SLC44A2 SLC45A3 SLC48A1 SLC6A14 SLC7A11 SLC7A3 SLC7A5 SLC7A7 SLC8A1 SLCO1B1 SLCO1B3 SLFN5 SLIT2 SLPI SMAD6 SMAGP SMARCA2 SMARCA4
SMARCD2 SMDT1 SMIM10L1 SMIM22 SMIM29 SMURF2 SNAI2 SNAP25 SNAPC3 SND1 SNORC SNRPD2 SNTA1 SNX18 SNX6 SOCS4 SOD1 SON SORBS2 SORBS3 SOSTDC1 SOX13 SP100 SPATC1L SPDEF
SPINK5 SPINT1 SPNS1 SPON1 SPRR1B SPRR2A SPRY2 SPSB3 SPTBN1 SPTBN2 SPTLC3 SPTSSA SRFBP1 SRPX2 SSBP3 SSR3 ST3GAL1 STARD10 STARD4 STAT1 STAU1 STING1 STK24 STRA6 STS
STX16 STYK1 SUCLA2 SULF1 SUMO2 SUN2 SUPT16H SUPT20H SURF4 SUSD2 SVIP SYMPK SYN3 SYNDIG1 SYNGAP1 SYNJ2BP SYT15 SYT15B SYT16 SYT8 SYTL1 SYTL3 SYTL4 TAB3 TACC1
TACO1 TACSTD2 TAGLN TAGLN2 TANGO6 TAOK3 TBC1D2 TBC1D4 TBX20 TC2N TCEA2 TCF19 TCF25 TCFL5 TCIM TCN1 TCN2 TDP1 TEAD4 TEF TENM3 TENT5A TERF1 TEX36 TFAP4
TFDP1 TFPT TGFA TGFBI TGFBR2 TGFBR3 TGIF2 THAP11 THBD THBS1 THRA THTPA TIMP2 TIMP3 TINAGL1 TLE1 TLE2 TLE4 TLN2 TLR3 TLR5 TM2D2 TM7SF2 TM7SF3 TM9SF1
TM9SF2 TMC6 TMCC3 TMED10 TMEM109 TMEM125 TMEM139 TMEM160 TMEM168 TMEM171 TMEM192 TMEM208 TMEM223 TMEM260 TMEM33 TMEM39A TMEM87B TMEM8B TMEM9 TMEM92 TMPRSS3 TMPRSS4 TMSB10 TMTC1 TMTC2
TNFAIP1 TNFRSF10A TNFRSF10B TNFRSF10D TNFRSF11B TNFRSF1A TNFSF10 TNFSF15 TNFSF18 TNFSF9 TNIK TNKS TNNI3 TNRC6C TNS4 TOB2 TOGARAM1 TOGARAM2 TOMM34 TOP1 TOP6BL TOX4 TP53 TPD52L1 TPD52L2
TPI1 TPM4 TPP2 TPRA1 TPT1 TRABD2A TRAF5 TRANK1 TRAP1 TRHDE TRIB2 TRIB3 TRIM14 TRIM16 TRIM2 TRIM25 TRIM26 TRIM35 TRIM38 TRIM40 TRIM8 TRIP6 TROAP TRPC4 TRPC4AP
TSC22D1 TSKU TSPAN1 TSPAN14 TSPAN2 TSPAN9 TSPO TSTD1 TTC38 TTC39B TTC7B TTC9 TTI1 TTLL10 TTLL12 TUBA4A TUBB TUBGCP3 TUSC1 TUSC3 TXLNG TXN2 TXNDC16 TXNIP UAP1
UBALD1 UBE2H UBE2I UBE2L3 UBE2L6 UBXN6 UGT1A10 UHRF2 ULBP2 UNC13A UNC13D UNC93B1 UPB1 UPK2 UPK3B UQCC3 UQCR10 USP25 USP30 USP5 UST VAMP5 VAPB VASP VAT1
VCAN VDAC3 VDR VEPH1 VGLL1 VGLL3 VIPR1 VN1R1 VPS37A VPS45 VPS4A VRK3 VSIG2 VSTM5 VTA1 VTI1B VWA8 VWF WARS1 WBP11 WDR37 WDR83OS WFDC2 WHR1 WNT10A
WNT16 WRN WSCD2 WWC1 XAF1 XBP1 XDH XPNPEP3 XPO7 XRCC1 YBX3 YIPF2 YLPM1 YME1L1 YWHAB ZBED2 ZBTB12 ZBTB18 ZC3HAV1 ZCCHC24 ZDHHC2 ZEB1 ZFP64 ZFYVE21 ZHX2
ZHX3 ZIC2 ZMAT3 ZMYND11 ZMYND8 ZNF174 ZNF185 ZNF266 ZNF274 ZNF280B ZNF300 ZNF311 ZNF362 ZNF384 ZNF395 ZNF415 ZNF419 ZNF428 ZNF488 ZNF496 ZNF502 ZNF512 ZNF549 ZNF550 ZNF572
ZNF586 ZNF613 ZNF618 ZNF649 ZNF71 ZNF714 ZNF772 ZNF839 ZNF853 ZNF862 ZNHIT3 ZSCAN12
